Gene set: CPC015 A549 24H-hydrocortisone valerate-10.0
Species: Homo sapiens
Database: Enrichr library LINCS L1000 Chem Pert
Set type: genes differentially expressed after treatment with a drug or compound
Resource: https://clue.io/

Up-regulated or higher (80):
- ABCD3 (ATP binding cassette subfamily D member 3)
- ABCF2 (ATP binding cassette subfamily F member 2)
- ABHD2 (abhydrolase domain containing 2, acylglycerol lipase)
- ACKR4 (atypical chemokine receptor 4)
- ACTL7A (actin like 7A)
- ADA (adenosine deaminase)
- ADH5 (alcohol dehydrogenase 5 (class III), chi polypeptide)
- ADRA2A (adrenoceptor alpha 2A)
- ADRA2B (adrenoceptor alpha 2B)
- AFF1 (ALF transcription elongation factor 1)
- AKR1C2 (aldo-keto reductase family 1 member C2)
- ANP32A (acidic nuclear phosphoprotein 32 family member A)
- APBA1 (amyloid beta precursor protein binding family A member 1)
- APOE (apolipoprotein E)
- ARFIP1 (ARF interacting protein 1)
- ARHGAP33 (Rho GTPase activating protein 33)
- ARID5B (AT-rich interaction domain 5B)
- ATF4 (activating transcription factor 4)
- ATF5 (activating transcription factor 5)
- ATF7IP (activating transcription factor 7 interacting protein)
- ATG13 (autophagy related 13)
- ATP2B1 (ATPase plasma membrane Ca2+ transporting 1)
- ATP6V0E1 (ATPase H+ transporting V0 subunit e1)
- ATP9A (ATPase phospholipid transporting 9A)
- AURKA (aurora kinase A)
- BCL6 (BCL6 transcription repressor)
- BTBD2 (BTB domain containing 2)
- BTF3P11 (basic transcription factor 3 pseudogene 11)
- BUB1 (BUB1 mitotic checkpoint serine/threonine kinase)
- C1orf35 (chromosome 1 open reading frame 35)
- CACNG4 (calcium voltage-gated channel auxiliary subunit gamma 4)
- CACNG5 (calcium voltage-gated channel auxiliary subunit gamma 5)
- CASP1 (caspase 1)
- CCDC144A (coiled-coil domain containing 144A)
- CCDC25 (coiled-coil domain containing 25)
- CD33 (CD33 molecule)
- CDC42BPA (CDC42 binding protein kinase alpha)
- CHD9 (chromodomain helicase DNA binding protein 9)
- CIB2 (calcium and integrin binding family member 2)
- CREBBP (CREB binding lysine acetyltransferase)
- CUL5 (cullin 5)
- DCHS2 (dachsous cadherin-related 2)
- DMWD (DM1 locus, WD repeat containing)
- DNAJC6 (DnaJ heat shock protein family (Hsp40) member C6)
- DPM3 (dolichyl-phosphate mannosyltransferase subunit 3, regulatory)
- EPOR (erythropoietin receptor)
- EPS8 (EGFR pathway substrate 8, signaling adaptor)
- ERG (ETS transcription factor ERG)
- FRZB (frizzled related protein)
- HBB (hemoglobin subunit beta)
- HERC5 (HECT and RLD domain containing E3 ubiquitin protein ligase 5)
- HPCAL1 (hippocalcin like 1)
- HRH3 (histamine receptor H3)
- HS3ST3A1 (heparan sulfate-glucosamine 3-sulfotransferase 3A1)
- IL1R2 (interleukin 1 receptor type 2)
- IMPG1 (interphotoreceptor matrix proteoglycan 1)
- KDM4C (lysine demethylase 4C)
- LAP3 (leucine aminopeptidase 3)
- LEPR (leptin receptor)
- LGI1 (leucine rich glioma inactivated 1)
- MAP2K2 (mitogen-activated protein kinase kinase 2)
- MAPKBP1 (mitogen-activated protein kinase binding protein 1)
- NOL3 (nucleolar protein 3)
- NPAS2 (neuronal PAS domain protein 2)
- NPBWR2 (neuropeptides B and W receptor 2)
- NTRK2 (neurotrophic receptor tyrosine kinase 2)
- PKP3 (plakophilin 3)
- PLS1 (plastin 1)
- PMP22 (peripheral myelin protein 22)
- PTGDR (prostaglandin D2 receptor)
- RASGRF1 (Ras protein specific guanine nucleotide releasing factor 1)
- RFNG (RFNG O-fucosylpeptide 3-beta-N-acetylglucosaminyltransferase)
- SORBS3 (sorbin and SH3 domain containing 3)
- TIPARP (TCDD inducible poly(ADP-ribose) polymerase)
- TRIM13 (tripartite motif containing 13)
- USP14 (ubiquitin specific peptidase 14)
- WIPI1 (WD repeat domain, phosphoinositide interacting 1)
- WNT7A (Wnt family member 7A)
- WSB2 (WD repeat and SOCS box containing 2)
- ZNF451 (zinc finger protein 451)

Down-regulated or lower (61):
CPNE6, GPD2, DAXX, XBP1, ASAP2, OXCT1, ALOX12, OPRM1, BTD, PRPF18, ZSCAN12, SLC26A1, SLC29A1, ZNRF4, KRT5, JPT2, NPR2, MVB12B, RREB1, SLC27A3, PIK3R3, EED, NRG1, AKT1, HROB,
ZNHIT2, ABCA5, PROS1, ACOT13, SNAPC3, ERLIN1, RFX5, ARHGAP35, CIAO3, ALOX12B, ZNF84, EIF4EBP1, ASS1, BBS4, LINC00574, KIAA0485, SNHG20, ABCA6, CDKN2D, CARMIL1, ASAH1, H2AC8, CYP2D6, OLFML2B, DBH,
ALX3, CDHR1, ATP6V1D, SH3BP5, TGFBR2, CHIC2, GYS1, PPWD1, TMT1A, LAMB4, EHBP1
